Organism: Homo sapiens
Source: Enrichr library LINCS L1000 Chem Pert
Set type: genes differentially expressed after treatment with a drug or compound
Resource: https://clue.io/

Up-regulated or higher (72):
- APMAP (adipocyte plasma membrane associated protein)
- SLC37A4 (solute carrier family 37 member 4)
- APOE (apolipoprotein E)
- CADM4 (cell adhesion molecule 4)
- IGHM (immunoglobulin heavy constant mu)
- CDC14B (cell division cycle 14B)
- GTF2E2 (general transcription factor IIE subunit 2)
- NFIB (nuclear factor I B)
- ENPP1 (ectonucleotide pyrophosphatase/phosphodiesterase 1)
- PHGDH (phosphoglycerate dehydrogenase)
- SLC27A3 (solute carrier family 27 member 3)
- PARP2 (poly(ADP-ribose) polymerase 2)
- AURKA (aurora kinase A)
- LSM14A (LSM14A mRNA processing body assembly factor)
- PSMD10 (proteasome 26S subunit, non-ATPase 10)
- CLDN15 (claudin 15)
- TAF4 (TATA-box binding protein associated factor 4)
- CCL25 (C-C motif chemokine ligand 25)
- ANK2 (ankyrin 2)
- HEMK1 (HemK methyltransferase 1, mitochondrial release factors N(5)-glutamine)
- KLHL26 (kelch like family member 26)
- APOC1 (apolipoprotein C1)
- CCDC59 (coiled-coil domain containing 59)
- MELK (maternal embryonic leucine zipper kinase)
- DNAAF2 (dynein axonemal assembly factor 2)
- PLCB3 (phospholipase C beta 3)
- BSPRY (B-box and SPRY domain containing)
- NREP (neuronal regeneration related protein)
- PTPRF (protein tyrosine phosphatase receptor type F)
- DICER1 (dicer 1, ribonuclease III)
- HNF4G (hepatocyte nuclear factor 4 gamma)
- NRIP3 (nuclear receptor interacting protein 3)
- PTK2B (protein tyrosine kinase 2 beta)
- HSPH1 (heat shock protein family H (Hsp110) member 1)
- TMEM230 (transmembrane protein 230)
- RAD50 (RAD50 double strand break repair protein)
- CCR9 (C-C motif chemokine receptor 9)
- DYSF (dysferlin)
- ELAC2 (elaC ribonuclease Z 2)
- HOOK2 (hook microtubule tethering protein 2)
- ZNF586 (zinc finger protein 586)
- HLA-DRA (major histocompatibility complex, class II, DR alpha)
- H2BC8 (H2B clustered histone 8)
- CD44 (CD44 molecule (IN blood group))
- CA4 (carbonic anhydrase 4)
- ADAMTS7 (ADAM metallopeptidase with thrombospondin type 1 motif 7)
- BMP10 (bone morphogenetic protein 10)
- PLK1 (polo like kinase 1)
- GPC1 (glypican 1)
- IL13RA1 (interleukin 13 receptor subunit alpha 1)
- PRCP (prolylcarboxypeptidase)
- CMPK1 (cytidine/uridine monophosphate kinase 1)
- UTP14A (UTP14A small subunit processome component)
- HSP90B1 (heat shock protein 90 beta family member 1)
- FOXC2 (forkhead box C2)
- IL16 (interleukin 16)
- TMEM97 (transmembrane protein 97)
- CEP104 (centrosomal protein 104)
- TAF1A (TATA-box binding protein associated factor, RNA polymerase I subunit A)
- CRTAP (cartilage associated protein)
- FPGS (folylpolyglutamate synthase)
- REEP5 (receptor accessory protein 5)
- EZH2 (enhancer of zeste 2 polycomb repressive complex 2 subunit)
- AASS (aminoadipate-semialdehyde synthase)
- ARIH1 (ariadne RBR E3 ubiquitin protein ligase 1)
- HDAC6 (histone deacetylase 6)
- FASTKD5 (FASTK mitochondrial RNA regulator 5)
- PTMA (prothymosin alpha)
- ELF5 (E74 like ETS transcription factor 5)
- RB1 (RB transcriptional corepressor 1)
- CLEC16A (C-type lectin domain containing 16A)
- C11orf71 (chromosome 11 open reading frame 71)

Down-regulated or lower (39):
- ACOX1 (acyl-CoA oxidase 1)
- ADAM28 (ADAM metallopeptidase domain 28)
- AFM (afamin)
- AIF1 (allograft inflammatory factor 1)
- ANXA11 (annexin A11)
- ARID5B (AT-rich interaction domain 5B)
- BLK (BLK proto-oncogene, Src family tyrosine kinase)
- BRF1 (BRF1 general transcription factor IIIB subunit)
- CCDC92 (coiled-coil domain containing 92)
- CDK2 (cyclin dependent kinase 2)
- CLINT1 (clathrin interactor 1)
- CTBP2 (C-terminal binding protein 2)
- CTDP1 (CTD phosphatase 1)
- CTDSP1 (CTD small phosphatase 1)
- CYP2A7 (cytochrome P450 family 2 subfamily A member 7)
- DAZAP1 (DAZ associated protein 1)
- DHRS2 (dehydrogenase/reductase 2)
- DNAJC9 (DnaJ heat shock protein family (Hsp40) member C9)
- DYNC1LI2 (dynein cytoplasmic 1 light intermediate chain 2)
- EFCAB14 (EF-hand calcium binding domain 14)
- ESPL1 (extra spindle pole bodies like 1, separase)
- ESYT1 (extended synaptotagmin 1)
- FKBP4 (FKBP prolyl isomerase 4)
- FOXD2 (forkhead box D2)
- HAUS7 (HAUS augmin like complex subunit 7)
- HBS1L (HBS1 like translational GTPase)
- HNRNPL (heterogeneous nuclear ribonucleoprotein L)
- ICAM1 (intercellular adhesion molecule 1)
- IDUA (alpha-L-iduronidase)
- ISL1 (ISL LIM homeobox 1)
- KCNA2 (potassium voltage-gated channel subfamily A member 2)
- OR10J1 (olfactory receptor family 10 subfamily J member 1)
- PCLAF (PCNA clamp associated factor)
- RFX5 (regulatory factor X5)
- TCF12 (transcription factor 12)
- TP53BP1 (tumor protein p53 binding protein 1)
- WHRN (whirlin)
- WIPI1 (WD repeat domain, phosphoinositide interacting 1)
- ZNF274 (zinc finger protein 274)

Gene list: CPC020 HA1E 6H-BRD-A49848186-10.0
